Organism: Homo sapiens
Source: Harmonizome dataset NIBR DRUG-seq U2OS MoA Box Gene Expression Profiles
Set type: drug perturbation
Association: gene-drug perturbation associations by differential expression of gene following drug perturbation
Measurement: gene expression by RNA-seq

Increased expression (2):
APRT, SSR4

Set: AD-00-ZK94_10uM
Dose=10uM, 3-[(2,4-Dichlorophenyl)methylsulfanyl]-1,6-dimethylpyridazino[4,5-e][1,3,4]thiadiazin-5-one targeting GPR65 (Novartis, 2801217)
Link: https://pubchem.ncbi.nlm.nih.gov/compound/2801217
